CPC011 VCAP 24H-cgs 15943-10.0
Homo sapiens, Enrichr library LINCS L1000 Chem Pert

Set type: genes differentially expressed after treatment with a drug or compound
Resource: https://clue.io/

Up-regulated or higher (64):
AASS, ABHD6, ACTG1, ACTL7A, ALDH3A1, ALDOB, ANKRD12, APBA1, APC2, ATP5MJ, BAG4, BCR, BNC2, BSPRY, CACFD1, CAPRIN1, CD69, CD81, CDHR1, CEP97, CLEC16A, CLN3, COL11A2, COL8A1, CXCR1,
DDX18, DHRS2, DICER1, DMWD, DNAJC9, DPT, DSP, DTL, EDEM3, ELK4, EP300, EPOR, ERLIN1, FN1, HSP90B1, HSPH1, IGHM, KLHL21, LYRM1, MELK, NALF2, NREP, PAX8, PLCE1, POLD4,
PRB1, PTK2B, PTPN22, RITA1, SH3BP5, SLC19A4P, SMC1A, SYNGR3, TMEM97, VIPAS39, WASHC3, ZNF586, ZNF821, ZNF83

Down-regulated or lower (42):
- ABCG1 (ATP binding cassette subfamily G member 1)
- ABHD2 (abhydrolase domain containing 2, acylglycerol lipase)
- ADAP1 (ArfGAP with dual PH domains 1)
- AGGF1 (angiogenic factor with G-patch and FHA domains 1)
- AHR (aryl hydrocarbon receptor)
- AKR7A3 (aldo-keto reductase family 7 member A3)
- ALG6 (ALG6 alpha-1,3-glucosyltransferase)
- ANAPC5 (anaphase promoting complex subunit 5)
- AQP1 (aquaporin 1 (Colton blood group))
- ARMH3 (armadillo like helical domain containing 3)
- ATP6V1F (ATPase H+ transporting V1 subunit F)
- BTBD7 (BTB domain containing 7)
- BTF3P11 (basic transcription factor 3 pseudogene 11)
- BZW1 (basic leucine zipper and W2 domains 1)
- CCND2 (cyclin D2)
- CD40 (CD40 molecule)
- CDC16 (cell division cycle 16)
- CEP104 (centrosomal protein 104)
- CHST3 (carbohydrate sulfotransferase 3)
- CIB2 (calcium and integrin binding family member 2)
- CLCN7 (Cl-/H+ antiporter 7)
- DLGAP2 (DLG associated protein 2)
- DSN1 (DSN1 component of MIS12 kinetochore complex)
- EZR (ezrin)
- GABBR2 (gamma-aminobutyric acid type B receptor subunit 2)
- H4C4 (H4 clustered histone 4)
- HESX1 (HESX homeobox 1)
- IDH1 (isocitrate dehydrogenase (NADP(+)) 1)
- IGFALS (insulin like growth factor binding protein acid labile subunit)
- IREB2 (iron responsive element binding protein 2)
- IRF1 (interferon regulatory factor 1)
- KCNJ12 (potassium inwardly rectifying channel subfamily J member 12)
- KIR3DL1 (killer cell immunoglobulin like receptor, three Ig domains and long cytoplasmic tail 1)
- LDAH (lipid droplet associated hydrolase)
- LDHC (lactate dehydrogenase C)
- NRP1 (neuropilin 1)
- NRXN2 (neurexin 2)
- PAK4 (p21 (RAC1) activated kinase 4)
- PPP1CA (protein phosphatase 1 catalytic subunit alpha)
- PPP2R5D (protein phosphatase 2 regulatory subunit B'delta)
- RAD50 (RAD50 double strand break repair protein)
- USP6NL (USP6 N-terminal like)
